CRCGN013_HEPG2_24H:K04
Homo sapiens, Harmonizome dataset Carcinogenome Chemical Perturbation Carcinogenicity Signatures

o-phenylenediamine.2hcl 5.1 um perturbation at 24 h in HEPG2 (Carcinogenome)

Set type: small molecule perturbation
Association: gene-small molecule perturbation associations by differential expression of gene following small molecule perturbation
Measurement: gene expression by L1000 assay

Increased expression (524):
ABHD4, INPP1, BLCAP, CNPY3, LRP10, RFNG, DDB2, CCDC92, CTSL, MICALL1, TUBB6, DUSP14, TIMP2, ABCB6, NR1H2, CDPF1, CPSF4, GPC1, DYRK3, KLHL21, ANKRD10, POLD4, KHDC4, IL4R, GADD45A,
LSR, IGFBP3, RPS6KA1, RALGDS, KDM5A, PMAIP1, TOR1A, KIFBP, CASC3, STX1A, CEMIP2, MCOLN1, NPDC1, KEAP1, PRKCQ, FOXJ3, SKIC2, P4HA2, EML3, ULK1, SHC1, ZW10, TERF2IP, ADGRG1, NOL3,
FOSL1, MINDY1, CGRRF1, PLK3, ASCC3, TXNRD1, PRAF2, DHRS7, ELAC2, RNF25, KDM3A, CSRNP2, PHLDA3, SMAD3, GNAI1, HSPBAP1, CLK3, CEBPZ, SOCS2, FOS, CDC45, MAD2L1BP, ALAS1, SPATA20, MBD1,
PNKP, TOMM34, TMEM115, FOXO4, SCPEP1, YIPF3, NOTCH1, BAD, MVP, ATG2A, COG7, NISCH, DNAJB2, DUSP6, HCFC2, PRKCD, SQOR, IGHMBP2, ARID5A, DHX8, DGKA, RRS1, PRKRIP1, ABCC5, SETD1A,
MSMB, SLC6A15, ATG9A, CCND3, CYTH2, FAM110D, GTF3C1, P4HTM, CIC, PRRG2, PI4KB, RIPK1, TESK1, RCOR3, APPL2, PILRB, SLC25A28, AVPI1, MICAL1, IER3, PIK3R3, BARX1, ZBTB48, MAP7D1, POMT1,
TP53I3, PORCN, AKAP8L, FUZ, CALCOCO1, LMBR1L, GPATCH3, PHF1, GABARAPL1, CDIP1, MCCC1, XPC, RTL10, WDR73, UBE2Q1, SIRT7, ABL1, FASTKD5, DUSP3, RIN1, CEL, PLEKHM2, TKTL1, APBB1, GPN2,
NFKBIL1, FNBP4, TOE1, SCAND1, AEN, CNPPD1, ASB6, RAP1GAP, HSPA1A, ELMO3, ASB7, KAT6B, CCNT1, ARID4B, TRIM62, TRIM8, ARAP1, CSAD, GATA2, LRRC41, PHKG2, PHKA1, THSD1, ZNF212, ZNF219,
ARAF, JAG2, ORMDL2, TIGAR, HAND2, DUSP11, NAPSA, TCF15, DFFA, MXD4, NIT1, PHC1, ZNF692, TJAP1, TRIM11, PIGG, ZDHHC18, SZT2, PI4K2A, INPP5E, NFE2L1, AAR2, SMUG1, NOP2, SLC35F6,
MTHFD2, MUL1, RB1CC1, PTBP2, E4F1, GBA1, IRF3, ITPKC, POMT2, FURIN, FBRS, CSNK1E, AXIN1, FHIP2B, ZFPM1, RDH14, HSD17B14, LTBP4, FBXO2, LTBR, ATG16L1, NPFFR1, KLHL36, DHX40, MOK,
LRPAP1, TRIP12, LOC124904942, CCNL2, SPEG, CBX6, TRPC4AP, EVX1, STX4, ABCC10, HPS6, PEX11A, UBAP1, GOLGA8A, NUCB1, TIMP1, MKLN1, SUPT7L, ADAMTSL2, C6orf89, PBXIP1, ANAPC2, GALE, TMEM59, PMS2,
GSDME, ZNF79, LIF, BTAF1, ZNF195, CCDC86, PRR14, INPP5K, BYSL, WDR6, TEAD3, ORAI3, TENT2, ALDH1A3, SARM1, EGFL8, MAPKBP1, CCDC57, ZNHIT2, ZNF282, BAX, ZNF324, CRLF2, STOM, COL4A6,
RGPD1, CES1, SMTN, GABRE, PPARG, SERINC1, IDE, PRRC2A, BRMS1L, ANKRA2, PRPF3, TRIP6, H2BC21, TBKBP1, KRT17, ZNF8, TDP2, PRKD2, MEF2D, MGRN1, TMUB2, SIRT1, ZNF318, HDAC5, GSTT2B,
RIC8A, FIS1, AGAP4, BECN1, PGF, ESS2, DDR1, NSUN3, PHF20L1, CDK20, IKZF4, FASN, CHD8, TNFSF9, SFTPB, SQSTM1, LTB4R, SPAG9, USP20, RUSC2, LOXL1, MIDEAS, GPR87, IP6K2, SYNGR3,
NFATC4, FSTL3, MAP3K10, ERCC5, ZNF562, HOXC4, HMBOX1, SERPINB8, ZNF446, ZNF467, TSPYL2, RGL2, MDFI, TNIP1, TNKS2, LHB, TRAFD1, SLC29A3, SLCO3A1, RCBTB2, ROM1, ERCC3, SUPT6H, ACTL8, NBR1,
PXDC1, MEA1, BSDC1, HROB, MAP3K14, HDAC7, ARAP3, SNAPC2, IL17RA, ZFTRAF1, OFD1, CROT, CIRSR, KATNIP, MAPK8IP3, TLE6, INO80B, SLC25A22, MED9, CHRFAM7A, CLBA1, ZNF358, MED15, EFNB1, SYNRG,
EBLN2, TACC2, RFX5, PLD3, ZNF384, DYRK1B, PLEC, BRF1, TBC1D17, FDXR, ROGDI, HSF4, GTF3C4, MICALL2, RETREG2, TFE3, HTR1A, THUMPD2, MTCH1, RELB, HMX1, PRKAB1, SNIP1, CTF1, ANXA8L1,
ELAVL3, ADO, HAUS2, BPNT2, RING1, MZF1, ABCC1, THBS3, KPTN, HGS, PROCR, CUL7, HSD17B1, FAM3A, PPIE, MACO1, POLL, PLCH2, HBEGF, ZNF783, MICA, NPIPB4, ANGPTL4, DNAJB5, PPP2R2D,
SCRIB, DCTN5, SH2D2A, MARCHF5, CNPY4, ZSWIM8, RNF40, KRT5, VAT1, MBTPS1, TFCP2, SAP25, UNC45A, GNL1, ZNF335, ADGRE5, TRMT2A, KIF21B, PLA2G6, GSTM2, UNC13D, ZNF473, ABCF3, COQ6, MAFG,
KRI1, AP5Z1, PICK1, SCMH1, MUTYH, DOK4, TLE3, DNAJB14, MARK4, PLA2G15, ZNF672, ARFGEF1, REXO4, SUN2, KLK2, CREB1, IGFALS, PLOD3, SEC61A2, LOC128125814, ARSA, ELF4, FAM131A, BICRA, TP53BP1,
NAA16, CAMTA2, TRAPPC14, KDM4A, ZDHHC24, PACSIN1, COL17A1, WDR26, PTK7, ZXDC, PHIP, EPS8L2, ISYNA1, FBXL12, SGCB, COL7A1, INA, CRIPT, PANK4, UBR2, HECTD4, ITCH, SLC12A9, EZH2, OXCT2,
HOXA1, GRN, GAS6, SIN3B, RETREG3, ZNRF2, MSL1, CHIC2, ATP6V1D, TPP2, SNRNP70, SAFB2, HTATIP2, SOCS3, ZNF222, MPPE1, MAPK7, MBOAT7, KDM6B, ZNF532, TTC17, MNT, YPEL5, ZYX

Decreased expression (454):
ISOC1 PCCB FGFR4 LSM6 RPIA PROS1 PSRC1 PSMG1 TRIB3 IARS2 PYCR1 NIPSNAP1 ERO1A ENOPH1 TCTN1 ICAM3 RSU1 TIMM9 PLS1 AURKB MNAT1 CDC20 HMGA2 CCNA2 HMGCS1
LBR PLK1 POLE2 PGM1 PARP1 MYC CCNB2 G3BP1 EPB41L2 SLC25A13 PECR HMGCR PLEKHJ1 CDK1 PKIG MYBL2 STMN1 C2CD5 STUB1 PCNA USP6NL PAICS PARP2 ANO10 ITGAE
DNAJC15 MRPL12 PCBD1 SOAT2 ANXA7 CDK4 HEATR1 HS2ST1 PXMP2 PHKB CASP7 ELP4 TMA16 RFC2 FDFT1 CCNB1 UGDH DNAJC24 ITGB3BP KDELR2 PPID SLC35F2 YWHAH NHP2 PAFAH1B3
DENND2D BLMH AP1AR UBE2C HACD3 SLC7A5 CHEK1 DNAAF2 ALDOC SDHB PGAM4 NFIL3 ADI1 MELK THAP11 HADH FKBP3 MAD2L1 MOCS2 HDAC2 ZNF83 SPDEF NUP93 LOC112694756 TK1
TMOD3 VPS28 POLR2I GINS2 NDUFS7 SLC2A10 HAT1 LYRM1 TMEM97 BZW2 AMDHD2 CRELD2 RFC4 PPFIA4 RGS7 PAH ABCE1 MAP3K4 SLC30A10 BIRC5 GCSH LIPC AGMAT PPM1H MRPL3
CXCL6 CDK14 ADH6 NUP133 ANAPC15 MRPS7 MSMO1 STAP2 NUBPL MEX3D LSM4 SEPTIN11 CRIPTO3 DUT FUT6 HNRNPA2B1 FAIM AKR7A2 APOBEC1 ECH1 MYL9 A1CF EGF NT5DC2 KCTD20
SLC2A2 MRPL39 MTHFD1 MCTS1 MYLK3 RIT2 DRC9 EIF4EBP1 IDI1 HSPE1 MSRA MRPS30 RBFOX1 LARS1 FBXO5 TMED10 TAF4B FHL2 UXT FZD4 POLR1F THOC7 UGT2B28 GNAS GIPC2
APOE ANO3 SERP1 GCA CAMKK2 B4GAT1 RMND1 OSBPL10 NR1H4 GJB1 DCPH1 EIF3I ITIH3 KIF4A CADPS2 GMDS AK4 FZD7 NUCB2 EHHADH TIPIN VDAC1 RPL36AL CEP83 OIP5
GDPD5 ITIH2 TMX1 SNRPD3 HSPD1 WDR18 TIMM13 AIG1 LGR5 RRP15 MIS18A P2RY6 TOMM70 ECT2 MTTP TBC1D16 SAA4 PBK PTGES3 ASGR1 GPC5 PDHX VIL1 APIP SRP72
TUBB4A CDKN3 SMPX NUP37 NUDT6 SSR3 GGCT CNKSR2 ACOX2 FABP7 GTF2A2 CASP3 NCF4 TRDN DLGAP5 CRK CDKN1B HNRNPAB USP1 HIBCH RBM3 OPCML HERPUD1 PPA2 SKIC8
CCT8 EXTL2 GET1 COL1A2 TLR4 TOP2A FCN1 HMGB2 LRRC59 SEC13 RHOBTB1 DHCR24 LMNB1 TOP2B ERBB3 MSH2 FABP1 UQCR10 RPS5 FCF1 SERPIND1 LIAS AMBP ALOX5AP COL3A1
BTBD8 TXNDC5 SLC6A1 PSPH ZNF835 CTNND2 APOC3 CYB5B CBX3 APOM TFB1M MRPS27 DBR1 AKR1A1 TRAPPC3 ANXA6 CFHR5 VSNL1 LRRC2 COPB2 SUV39H2 CLIC4 BFSP2 EXOSC8 CETN3
MYO10 BRD7 GATM CSF2RB SDF2L1 PF4V1 DCK SLC25A10 EBAG9 RAPSN FHIT CPB2 VPS26C VCAM1 ELAVL1 COPZ1 AHSG CNN3 NME1 SULT2A1 KIF5A MAPK6 GALK2 HPR PGAP2
CDC25B QPRT PSMB6 PEX5L MNDA MSH6 S100A8 MRPL44 RPN1 CCL24 ITPKA EBNA1BP2 SORD CAMKMT GEMIN2 RMI1 MRTO4 LSM7 CCDC170 CKS2 IGF2BP2 KRT36 DHFR PALS1 MYL1
LYZ IMPACT GAS2 LRRTM4 SYNPO2L AURKA PTPRK ZHX2 GATA6 MBL2 PSMA3 DNM3 CANX GSTK1 PROX1 RTN3 WDHD1 LARS2 SPC25 DNMT1 IREB2 AKR1D1 UBE3C SIPA1L1 CDC6
ABCA6 BUB1 ACYP1 SFXN1 FIRRM PKP2 BSN SPAG4 PDCD5 PSME1 VRK1 NDUFB6 SPIN2B RUVBL1 NUS1 LSM5 NDUFA7 C1QTNF3 MRPL48 CACYBP LRRTM2 ALDH1B1 NASP USP46 NNT
ARL6IP4 XRCC4 MRPL19 GABRA6 MRPS17 ANK2 SNRPA SNCB MAP4K4 SNX5 DSCC1 VPS33A GLRX5 SNTG1 ANAPC10 GNL3 PEBP1 ATP6V1G2 KLHL4 ELMO1 GGH LATS1 GUF1 SYN2 APOA2
FBXO7 ZNF660-ZNF197 UBA5 USO1 B4GALT6 PPEF2 ENAH AGL ITGB5 APOA1 SULT1E1 MCM6 GADD45GIP1 ANKRD34C LSM3 TMEM243 SLC12A5 SPCS3 DEFA3 SMARCB1 SCN1A CFHR2 LAGE3 CHAF1B TOX3
THY1 ATP5IF1 CNTN5 SNRPF
